Organism: Homo sapiens
Source: Harmonizome dataset Tahoe Therapeutics Tahoe 100M Perturbation Atlas
Set type: drug perturbation
Association: gene-drug perturbation associations by differential expression of gene following drug perturbation
Measurement: gene expression by RNA-seq

Increased expression (100):
- GAPDH (glyceraldehyde-3-phosphate dehydrogenase)
- TPT1 (tumor protein, translationally-controlled 1)
- PDGFC (platelet derived growth factor C)
- PDE4D (phosphodiesterase 4D)
- RPL37A (ribosomal protein L37a)
- RPS8 (ribosomal protein S8)
- DUSP4 (dual specificity phosphatase 4)
- NAV2 (neuron navigator 2)
- RPS12 (ribosomal protein S12)
- GBE1 (1,4-alpha-glucan branching enzyme 1)
- HDAC9 (histone deacetylase 9)
- RPL23 (ribosomal protein L23)
- RPL9 (ribosomal protein L9)
- PRELID2 (PRELI domain containing 2)
- PKM (pyruvate kinase M1/2)
- HNRNPA1 (heterogeneous nuclear ribonucleoprotein A1)
- RPS6 (ribosomal protein S6)
- RPS23 (ribosomal protein S23)
- ENO2 (enolase 2)
- TMEM65 (transmembrane protein 65)
- EIF1 (eukaryotic translation initiation factor 1)
- NAP1L1 (nucleosome assembly protein 1 like 1)
- RAB27B (RAB27B, member RAS oncogene family)
- RPS13 (ribosomal protein S13)
- TJP1 (tight junction protein 1)
- CRIM1 (cysteine rich transmembrane BMP regulator 1)
- RPL31 (ribosomal protein L31)
- ARL4C (ARF like GTPase 4C)
- SMC4 (structural maintenance of chromosomes 4)
- MKI67 (marker of proliferation Ki-67)
- RPL11 (ribosomal protein L11)
- RPLP2 (ribosomal protein lateral stalk subunit P2)
- RPL7A (ribosomal protein L7a)
- CENPF (centromere protein F)
- ANKRD12 (ankyrin repeat domain 12)
- LOXL3 (lysyl oxidase like 3)
- FNIP1 (folliculin interacting protein 1)
- SFPQ (splicing factor proline and glutamine rich)
- HJURP (Holliday junction recognition protein)
- TUBB4B (tubulin beta 4B class IVb)
- EEF1A1 (eukaryotic translation elongation factor 1 alpha 1)
- RPL37 (ribosomal protein L37)
- TOP2A (DNA topoisomerase II alpha)
- NUCKS1 (nuclear casein kinase and cyclin dependent kinase substrate 1)
- IMMP2L (inner mitochondrial membrane peptidase subunit 2)
- ASPH (aspartate beta-hydroxylase)
- HIVEP2 (HIVEP zinc finger 2)
- RPL26 (ribosomal protein L26)
- INTS6 (integrator complex subunit 6)
- GSE1 (Gse1 coiled-coil protein)
- NCEH1 (neutral cholesterol ester hydrolase 1)
- AHCYL2 (adenosylhomocysteinase like 2)
- MACROD2 (mono-ADP ribosylhydrolase 2)
- RPL3 (ribosomal protein L3)
- SRRM2 (serine/arginine repetitive matrix 2)
- S100A9 (S100 calcium binding protein A9)
- BACH2 (BACH transcriptional regulator 2)
- B2M (beta-2-microglobulin)
- MYL6 (myosin light chain 6)
- FOXN3 (forkhead box N3)
- PPP1R15A (protein phosphatase 1 regulatory subunit 15A)
- AGAP1 (ArfGAP with GTPase domain, ankyrin repeat and PH domain 1)
- ZNF608 (zinc finger protein 608)
- RPS17 (ribosomal protein S17)
- DIAPH3 (diaphanous related formin 3)
- DSCAM (DS cell adhesion molecule)
- MT2A (metallothionein 2A)
- APLP2 (amyloid beta precursor like protein 2)
- KIF16B (kinesin family member 16B)
- HNRNPA2B1 (heterogeneous nuclear ribonucleoprotein A2/B1)
- RPL36 (ribosomal protein L36)
- ANLN (anillin, actin binding protein)
- AMOTL2 (angiomotin like 2)
- PPP3CA (protein phosphatase 3 catalytic subunit alpha)
- TSC22D1 (TSC22 domain family member 1)
- EIF5 (eukaryotic translation initiation factor 5)
- KLF6 (KLF transcription factor 6)
- ACTG1 (actin gamma 1)
- RPS27 (ribosomal protein S27)
- RPS10 (ribosomal protein S10)
- KLF3 (KLF transcription factor 3)
- MYH9 (myosin heavy chain 9)
- EPC2 (enhancer of polycomb 2)
- PRPF38B (pre-mRNA processing factor 38B)
- PGK1 (phosphoglycerate kinase 1)
- RPS25 (ribosomal protein S25)
- FOXK1 (forkhead box K1)
- RPLP0 (ribosomal protein lateral stalk subunit P0)
- PLEKHB2 (pleckstrin homology domain containing B2)
- RABGEF1 (RAB guanine nucleotide exchange factor 1)
- UBC (ubiquitin C)
- RCOR1 (REST corepressor 1)
- RPS3 (ribosomal protein S3)
- CAMTA1 (calmodulin binding transcription activator 1)
- KMT2C (lysine methyltransferase 2C)
- TRIOBP (TRIO and F-actin binding protein)
- MYL12B (myosin light chain 12B)
- BCAS3 (BCAS3 microtubule associated cell migration factor)
- BRD2 (bromodomain containing 2)
- TPX2 (TPX2 microtubule nucleation factor)

Decreased expression (100):
- HSPA5 (heat shock protein family A (Hsp70) member 5)
- SCD (stearoyl-CoA desaturase)
- AHNAK (AHNAK nucleoprotein)
- HSP90B1 (heat shock protein 90 beta family member 1)
- CPED1 (cadherin like and PC-esterase domain containing 1)
- ERO1A (endoplasmic reticulum oxidoreductase 1 alpha)
- DLG1 (discs large MAGUK scaffold protein 1)
- MINDY2 (MINDY lysine 48 deubiquitinase 2)
- TMSB4X (thymosin beta 4 X-linked)
- TNFRSF11B (TNF receptor superfamily member 11b)
- SSBP2 (single stranded DNA binding protein 2)
- PDE4B (phosphodiesterase 4B)
- HSPD1 (heat shock protein family D (Hsp60) member 1)
- INPP4B (inositol polyphosphate-4-phosphatase type II B)
- FOXP1 (forkhead box P1)
- RBM39 (RNA binding motif protein 39)
- NFIA (nuclear factor I A)
- B3GALT1 (beta-1,3-galactosyltransferase 1)
- RBMS3 (RNA binding motif single stranded interacting protein 3)
- HSPH1 (heat shock protein family H (Hsp110) member 1)
- ZNF438 (zinc finger protein 438)
- GPHN (gephyrin)
- FBXO11 (F-box protein 11)
- EML4 (EMAP like 4)
- TCF12 (transcription factor 12)
- HSP90AB1 (heat shock protein 90 alpha family class B member 1)
- PTMA (prothymosin alpha)
- RPL4 (ribosomal protein L4)
- MAP4 (microtubule associated protein 4)
- KDM3A (lysine demethylase 3A)
- CALM2 (calmodulin 2)
- ANXA1 (annexin A1)
- EPS8 (EGFR pathway substrate 8, signaling adaptor)
- KMT2E (lysine methyltransferase 2E (inactive))
- VCL (vinculin)
- RAB1A (RAB1A, member RAS oncogene family)
- LOC112694756 (uncharaterized LOC112694756)
- USP3 (ubiquitin specific peptidase 3)
- ITGB1 (integrin subunit beta 1)
- TRERF1 (transcriptional regulating factor 1)
- LDHA (lactate dehydrogenase A)
- EVI5 (ecotropic viral integration site 5)
- STAT1 (signal transducer and activator of transcription 1)
- EIF3A (eukaryotic translation initiation factor 3 subunit A)
- RTN4 (reticulon 4)
- GARS1 (glycyl-tRNA synthetase 1)
- CDC73 (cell division cycle 73)
- PDIA3 (protein disulfide isomerase family A member 3)
- FAF1 (Fas associated factor 1)
- NAMPT (nicotinamide phosphoribosyltransferase)
- TXNRD1 (thioredoxin reductase 1)
- CAMKMT (calmodulin-lysine N-methyltransferase)
- ITSN1 (intersectin 1)
- ANKRD11 (ankyrin repeat domain 11)
- ZMYND8 (zinc finger MYND-type containing 8)
- GOLGA4 (golgin A4)
- PPP2R2A (protein phosphatase 2 regulatory subunit Balpha)
- CACNB4 (calcium voltage-gated channel auxiliary subunit beta 4)
- RLF (RLF zinc finger)
- APP (amyloid beta precursor protein)
- CCND1 (cyclin D1)
- ZNF292 (zinc finger protein 292)
- MKLN1 (muskelin 1)
- RAB7A (RAB7A, member RAS oncogene family)
- SEC24D (SEC24 homolog D, COPII component)
- TEAD1 (TEA domain transcription factor 1)
- U2SURP (U2 snRNP associated SURP domain containing)
- TNFRSF10B (TNF receptor superfamily member 10b)
- ACACA (acetyl-CoA carboxylase alpha)
- KPNB1 (karyopherin subunit beta 1)
- ZFAND3 (zinc finger AN1-type containing 3)
- S100A6 (S100 calcium binding protein A6)
- WDR45B (WD repeat domain 45B)
- LARS1 (leucyl-tRNA synthetase 1)
- PAN3 (poly(A) specific ribonuclease subunit PAN3)
- KIF5B (kinesin family member 5B)
- TMEM263 (transmembrane protein 263)
- YBX1 (Y-box binding protein 1)
- NEBL (nebulette)
- CITED2 (Cbp/p300 interacting transactivator with ED-rich tail 2)
- DUSP6 (dual specificity phosphatase 6)
- EGLN1 (egl-9 family hypoxia inducible factor 1)
- TMEM123 (transmembrane protein 123)
- SEMA3A (semaphorin 3A)
- GAPVD1 (GTPase activating protein and VPS9 domains 1)
- HDLBP (high density lipoprotein binding protein)
- MDM2 (MDM2 proto-oncogene)
- FNDC3B (fibronectin type III domain containing 3B)
- YWHAZ (tyrosine 3-monooxygenase/tryptophan 5-monooxygenase activation protein zeta)
- GFPT1 (glutamine--fructose-6-phosphate transaminase 1)
- MSI2 (musashi RNA binding protein 2)
- VAPA (VAMP associated protein A)
- SFXN1 (sideroflexin 1)
- GNAS (GNAS complex locus)
- RAB6A (RAB6A, member RAS oncogene family)
- SLC7A11 (solute carrier family 7 member 11)
- MIS18BP1 (MIS18 binding protein 1)
- BTAF1 (B-TFIID TATA-box binding protein associated factor 1)
- SPIDR (scaffold protein involved in DNA repair)
- RNF145 (ring finger protein 145)

Gene set: Ciclopirox_SNU-1
Ciclopirox perturbation in SNU-1 cell line (Tahoe Therapeutics)
